# Tofacitinib (citrate)_LS 180

Organism: Homo sapiens
Source: Harmonizome dataset Tahoe Therapeutics Tahoe 100M Perturbation Atlas
Set type: drug perturbation
Association: gene-drug perturbation associations by differential expression of gene following drug perturbation
Measurement: gene expression by RNA-seq

Tofacitinib (citrate) perturbation in LS 180 cell line (Tahoe Therapeutics)

Increased expression (100):
- VEGFA (vascular endothelial growth factor A)
- TPT1 (tumor protein, translationally-controlled 1)
- FTH1 (ferritin heavy chain 1)
- HSP90B1 (heat shock protein 90 beta family member 1)
- P4HA1 (prolyl 4-hydroxylase subunit alpha 1)
- GFPT1 (glutamine--fructose-6-phosphate transaminase 1)
- RPL35A (ribosomal protein L35a)
- RPS6 (ribosomal protein S6)
- ERO1A (endoplasmic reticulum oxidoreductase 1 alpha)
- FTL (ferritin light chain)
- BTBD9 (BTB domain containing 9)
- KPNB1 (karyopherin subunit beta 1)
- BTG1 (BTG anti-proliferation factor 1)
- MT2A (metallothionein 2A)
- EIF1 (eukaryotic translation initiation factor 1)
- ZC3HAV1 (zinc finger CCCH-type containing, antiviral 1)
- ESYT2 (extended synaptotagmin 2)
- SNX9 (sorting nexin 9)
- AGR2 (anterior gradient 2, protein disulphide isomerase family member)
- TFF1 (trefoil factor 1)
- HSPA8 (heat shock protein family A (Hsp70) member 8)
- BHLHE40 (basic helix-loop-helix family member e40)
- RPS29 (ribosomal protein S29)
- BACE2 (beta-secretase 2)
- FN1 (fibronectin 1)
- SRRM2 (serine/arginine repetitive matrix 2)
- MXI1 (MAX interactor 1, dimerization protein)
- ATXN1 (ataxin 1)
- CDK13 (cyclin dependent kinase 13)
- NDRG1 (N-myc downstream regulated 1)
- MT1E (metallothionein 1E)
- SERPINE2 (serpin family E member 2)
- N4BP2L2 (NEDD4 binding protein 2 like 2)
- CEACAM5 (CEA cell adhesion molecule 5)
- TMSB4X (thymosin beta 4 X-linked)
- EIF2AK3 (eukaryotic translation initiation factor 2 alpha kinase 3)
- IGF2BP2 (insulin like growth factor 2 mRNA binding protein 2)
- PGM3 (phosphoglucomutase 3)
- TMF1 (TATA element modulatory factor 1)
- BNIP3L (BCL2 interacting protein 3 like)
- RPS8 (ribosomal protein S8)
- GBE1 (1,4-alpha-glucan branching enzyme 1)
- NEBL (nebulette)
- NUPR1 (nuclear protein 1, transcriptional regulator)
- RPL38 (ribosomal protein L38)
- DNAJA1 (DnaJ heat shock protein family (Hsp40) member A1)
- RPL7A (ribosomal protein L7a)
- GOLGA4 (golgin A4)
- CTSB (cathepsin B)
- NUCB2 (nucleobindin 2)
- RHOA (ras homolog family member A)
- SMARCA2 (SWI/SNF related BAF chromatin remodeling complex subunit ATPase 2)
- IBTK (inhibitor of Bruton tyrosine kinase)
- HM13 (histocompatibility minor 13)
- PSMA7 (proteasome 20S subunit alpha 7)
- GOLGA2 (golgin A2)
- IGFBP3 (insulin like growth factor binding protein 3)
- UGCG (UDP-glucose ceramide glucosyltransferase)
- JMJD1C (jumonji domain containing 1C)
- ARHGEF12 (Rho guanine nucleotide exchange factor 12)
- GRB10 (growth factor receptor bound protein 10)
- PRKCI (protein kinase C iota)
- ZHX2 (zinc fingers and homeoboxes 2)
- IGF2 (insulin like growth factor 2)
- UNC13B (unc-13 homolog B)
- SSR1 (signal sequence receptor subunit 1)
- DDI2 (DDI proteasomal shuttling factor 2)
- ARFGAP3 (ARF GTPase activating protein 3)
- BMAL2 (basic helix-loop-helix ARNT like 2)
- ATF4 (activating transcription factor 4)
- NSD3 (nuclear receptor binding SET domain protein 3)
- ANXA5 (annexin A5)
- ICA1 (islet cell autoantigen 1)
- CASK (calcium/calmodulin dependent serine protein kinase)
- RSL1D1 (ribosomal L1 domain containing 1)
- AHI1 (Abelson helper integration site 1)
- VPS53 (VPS53 subunit of GARP complex)
- CLIP1 (CAP-Gly domain containing linker protein 1)
- FBXO32 (F-box protein 32)
- CD55 (CD55 molecule (Cromer blood group))
- RIGI (RNA sensor RIG-I)
- RPS6KA3 (ribosomal protein S6 kinase A3)
- EFNA1 (ephrin A1)
- SLC9D1 (solute carrier family 9 member D1)
- USP36 (ubiquitin specific peptidase 36)
- RPS25 (ribosomal protein S25)
- SEMA3B (semaphorin 3B)
- KAZN (kazrin, periplakin interacting protein)
- SMARCA5 (SNF2 related chromatin remodeling ATPase 5)
- WARS1 (tryptophanyl-tRNA synthetase 1)
- JMY (junction mediating and regulatory protein, p53 cofactor)
- ABHD3 (abhydrolase domain containing 3, phospholipase)
- NFX1 (nuclear transcription factor, X-box binding 1)
- CADPS2 (calcium dependent secretion activator 2)
- KCNK1 (potassium two pore domain channel subfamily K member 1)
- SMURF1 (SMAD specific E3 ubiquitin protein ligase 1)
- SRP54 (signal recognition particle 54)
- HOXA9 (homeobox A9)
- ENO2 (enolase 2)
- PLCB1 (phospholipase C beta 1)

Decreased expression (100):
GAPDH, TMSB10, CEMIP, NPSR1, FAT1, PTMA, HSPA5, ITGA6, NALF1, SLC12A2, VCL, ASPH, ACTN4, MDM2, FLNB, TNS4, AHNAK, KRT8, GMDS, HSP90AB1, PKM, CTNNB1, GPRC5A, GRIN2B, PRELID2,
PHLDA1, PDIA4, YWHAZ, RNF43, FHIT, SERINC5, MAML2, PTPRK, RPL23, UBC, GREB1L, PCBP2, LAMA4, ATP1B1, SLCO1B3, CADPS, ZSWIM6, ETV6, LRCH1, ARHGAP32, PSD3, SOX9, SPTBN1, AREG, ARHGAP26,
RPS27A, RPL18, TRIM2, NCOR1, CSNK1A1, STT3B, HNRNPA2B1, ARL6IP1, SCD, PTBP3, EIF4G2, MED13L, PDLIM5, POTEF, GPHN, ALCAM, HMGA1, ANKRD17, NPM1, RAB10, PPP3CA, NFAT5, PKP2, ROCK2, SFPQ,
RBM39, RPL32, PGK1, PUM2, DIP2B, ENO1, SLC2A1, FBXW7, ANXA2, NRXN3, HSD17B12, PIGR, CNOT1, EIF4A1, ATRX, LPP, BCKDHB, MYH9, EPCAM, ANTXR2, AKAP13, ZMYM2, TBL1XR1, MBNL2, EHF
